# CPC013 NPC 24H-s1297-10.0

Organism: Homo sapiens
Source: Enrichr library LINCS L1000 Chem Pert
Set type: genes differentially expressed after treatment with a drug or compound
Resource: https://clue.io/

Up-regulated or higher (85):
- FAM234B (family with sequence similarity 234 member B)
- CTNNAL1 (catenin alpha like 1)
- TEAD3 (TEA domain transcription factor 3)
- TBC1D1 (TBC1 domain family member 1)
- LDLRAP1 (low density lipoprotein receptor adaptor protein 1)
- KCND3 (potassium voltage-gated channel subfamily D member 3)
- NR4A3 (nuclear receptor subfamily 4 group A member 3)
- GMNN (geminin DNA replication inhibitor)
- RBKS (ribokinase)
- CCDC59 (coiled-coil domain containing 59)
- KLHDC8A (kelch domain containing 8A)
- ASB4 (ankyrin repeat and SOCS box containing 4)
- YME1L1 (YME1 like 1 ATPase)
- LOXL2 (lysyl oxidase like 2)
- ACAD8 (acyl-CoA dehydrogenase family member 8)
- AAGAB (alpha and gamma adaptin binding protein)
- XK (X-linked Kx blood group antigen, Kell and VPS13A binding protein)
- WNT7A (Wnt family member 7A)
- DGAT1 (diacylglycerol O-acyltransferase 1)
- PPP1R14B (protein phosphatase 1 regulatory inhibitor subunit 14B)
- METTL4 (methyltransferase 4, N6-adenosine)
- HUNK (hormonally up-regulated Neu-associated kinase)
- TXNRD1 (thioredoxin reductase 1)
- ATP1B1 (ATPase Na+/K+ transporting subunit beta 1)
- PRR16 (proline rich 16)
- WSB1 (WD repeat and SOCS box containing 1)
- NCR3 (natural cytotoxicity triggering receptor 3)
- PIP (prolactin induced protein)
- CCND2 (cyclin D2)
- CTTN (cortactin)
- BTF3P11 (basic transcription factor 3 pseudogene 11)
- COPS7B (COP9 signalosome subunit 7B)
- MT1G (metallothionein 1G)
- CLCNKB (chloride voltage-gated channel Kb)
- FSD1 (fibronectin type III and SPRY domain containing 1)
- INTS9 (integrator complex subunit 9)
- COMMD8 (COMM domain containing 8)
- PDS5A (PDS5 cohesin associated factor A)
- FBXO21 (F-box protein 21)
- KLHL9 (kelch like family member 9)
- DNMT1 (DNA methyltransferase 1)
- LOC100170939
- PGM5 (phosphoglucomutase 5)
- SRCAP (Snf2 related CREBBP activator protein)
- NRXN2 (neurexin 2)
- IL16 (interleukin 16)
- UBR7 (ubiquitin protein ligase E3 component n-recognin 7)
- DDX31 (DEAD-box helicase 31)
- CXCR4 (C-X-C motif chemokine receptor 4)
- CPOX (coproporphyrinogen oxidase)
- USP15 (ubiquitin specific peptidase 15)
- ARPC2 (actin related protein 2/3 complex subunit 2)
- TJAP1 (tight junction associated protein 1)
- ITGA2B (integrin subunit alpha 2b)
- MSX1 (msh homeobox 1)
- CTSE (cathepsin E)
- GSAP (gamma-secretase activating protein)
- DPF2 (double PHD fingers 2)
- ACAA2 (acetyl-CoA acyltransferase 2)
- PDE4DIP (phosphodiesterase 4D interacting protein)
- COPZ1 (coat protein complex I subunit zeta 1)
- PHKA1 (phosphorylase kinase regulatory subunit alpha 1)
- NUDT9 (nudix hydrolase 9)
- PPFIBP1 (PPFIB scaffold protein 1)
- TM4SF1 (transmembrane 4 L six family member 1)
- AP1S1 (adaptor related protein complex 1 subunit sigma 1)
- PRKX (protein kinase cAMP-dependent X-linked catalytic subunit)
- IL12A (interleukin 12A)
- REEP4 (receptor accessory protein 4)
- IPPK (inositol-pentakisphosphate 2-kinase)
- WSB2 (WD repeat and SOCS box containing 2)
- KCNJ16 (potassium inwardly rectifying channel subfamily J member 16)
- PIP4K2A (phosphatidylinositol-5-phosphate 4-kinase type 2 alpha)
- SFRP1 (secreted frizzled related protein 1)
- IL13RA1 (interleukin 13 receptor subunit alpha 1)
- CDH3 (cadherin 3)
- NOC2L (NOC2 like nucleolar associated transcriptional repressor)
- RPAP1 (RNA polymerase II associated protein 1)
- ITGA5 (integrin subunit alpha 5)
- OCEL1 (occludin/ELL domain containing 1)
- CEP104 (centrosomal protein 104)
- KAT8 (lysine acetyltransferase 8)
- MLEC (malectin)
- FAM50A (family with sequence similarity 50 member A)
- ADAT1 (adenosine deaminase tRNA specific 1)

Down-regulated or lower (54):
- ABCC3 (ATP binding cassette subfamily C member 3)
- ABCE1 (ATP binding cassette subfamily E member 1)
- ACTR1A (actin related protein 1A)
- ADAMTS2 (ADAM metallopeptidase with thrombospondin type 1 motif 2)
- ADCY2 (adenylate cyclase 2)
- AMZ2 (archaelysin family metallopeptidase 2)
- ARHGAP35 (Rho GTPase activating protein 35)
- ATP6V0A2 (ATPase H+ transporting V0 subunit a2)
- ATXN7L1 (ataxin 7 like 1)
- BCL7A (BAF chromatin remodeling complex subunit BCL7A)
- BCLAF1 (BCL2 associated transcription factor 1)
- BCR (BCR activator of RhoGEF and GTPase)
- BTC (betacellulin)
- C1orf54 (chromosome 1 open reading frame 54)
- C6orf62 (chromosome 6 open reading frame 62)
- CA14 (carbonic anhydrase 14)
- CADM4 (cell adhesion molecule 4)
- CAMKK2 (calcium/calmodulin dependent protein kinase kinase 2)
- CAPRIN2 (caprin family member 2)
- CD27 (CD27 molecule)
- CD59 (CD59 molecule (CD59 blood group))
- CDKN2A (cyclin dependent kinase inhibitor 2A)
- CDKN2D (cyclin dependent kinase inhibitor 2D)
- CEP83 (centrosomal protein 83)
- CIB2 (calcium and integrin binding family member 2)
- CLDN7 (claudin 7)
- CNTNAP1 (contactin associated protein 1)
- COL5A3 (collagen type V alpha 3 chain)
- COL8A1 (collagen type VIII alpha 1 chain)
- CYP1A1 (cytochrome P450 family 1 subfamily A member 1)
- DHRS2 (dehydrogenase/reductase 2)
- DLK2 (delta like non-canonical Notch ligand 2)
- ESS2 (ess-2 spliceosome associated protein)
- FMO2 (flavin containing dimethylaniline monoxygenase 2)
- FOXO3 (forkhead box O3)
- GTF2H3 (general transcription factor IIH subunit 3)
- HADHB (hydroxyacyl-CoA dehydrogenase trifunctional multienzyme complex subunit beta)
- HNRNPL (heterogeneous nuclear ribonucleoprotein L)
- IDH2 (isocitrate dehydrogenase (NADP(+)) 2)
- NTRK2 (neurotrophic receptor tyrosine kinase 2)
- OPCML (opioid binding protein/cell adhesion molecule like)
- PNLIPRP2 (pancreatic lipase related protein 2 (gene/pseudogene))
- RARB (retinoic acid receptor beta)
- REX1BD (required for excision 1-B domain containing)
- SLC35F6 (solute carrier family 35 member F6)
- SMNDC1 (survival motor neuron domain containing 1)
- TGFBR2 (transforming growth factor beta receptor 2)
- USP7 (ubiquitin specific peptidase 7)
- UTP14A (UTP14A small subunit processome component)
- ZNF821 (zinc finger protein 821)
- ZNF83 (zinc finger protein 83)
- ZNF862 (zinc finger protein 862)
- ZNF91 (zinc finger protein 91)
- ZNHIT2 (zinc finger HIT-type containing 2)
